TRIB1
Homo sapiens, Enrichr library LINCS L1000 CRISPR KO Consensus Sigs

Set type: genes differentially expressed after knockdown, knockout, mutation or overexpression of the named gene
Resource: https://maayanlab.cloud/sigcom-lincs/#/Download

Up-regulated or higher (244):
GRB7, ST13, GULP1, IFI16, CPNE1, EXT1, PDGFRA, OSBPL8, DDAH2, TRAPPC3, MOK, PSAP, NCOA4, LRIG1, ADGRG1, GNG12, NTRK2, GSTA4, FILIP1L, CCDC92, CAPZA2, CAMK2N1, PTP4A2, FYB1, LGR5,
NME4, S100A14, LYPD3, KRT5, SMAGP, BEX4, WFS1, NDE1, PRKAG1, CTSB, SYNC, DSC3, SCGB2A2, KLF11, HLA-DPA1, SCAND1, STARD3, PSMB8, MSX1, KRT14, SHB, LARP6, HSPA6, STAR, FXYD3,
MAMLD1, ACOX2, INHBA, DOK5, NUPR1, CDH13, CXCL12, RPS4Y1, PYGB, ATP9A, ZDHHC6, S100A6, NFATC3, SDC2, TRIM2, RAB11FIP2, RFK, NRN1, PKP1, SLC1A1, ECM1, ADD3, KDM3A, APOL1, PID1,
HLA-DPB1, RAD23B, NPRL2, CD63, EFEMP1, DNAJA3, NCAM1, PPA1, TUFT1, TSEN34, GNAQ, TST, SH3YL1, CLCA2, PDGFC, SCGB1D2, TBC1D9, LPXN, METTL9, FAM114A1, RAMP1, MET, PHYH, HOPX, FBXL7,
SLC2A10, CX3CR1, MEIS1, FHOD3, SPINK5, EIF5A, PCTP, FZD10, NNMT, PEG3, APMAP, LGALS3, ZNF274, NAV2, SERINC3, CEMIP, SULF1, TNNT1, BBOF1, SERPINB2, BMP7, GPNMB, DKK1, IMPDH2, TCF7L2,
WBP1L, CETN2, PDIA3, PPP1R3C, RAI14, ZNF185, CCND2, EMX2, PRUNE2, RND3, RBBP8, DSG3, SPARC, CLTA, HIGD1A, GLUL, HLA-DQA1, MPST, CCP110, PCP4, CXCL8, ARHGEF4, SMARCA1, GOLGA8A, GPD1L,
RAB21, ECHDC2, CLIC3, HOXB7, CDH2, TIMELESS, HOXB6, CADPS2, DSTN, GNAS, ZFPM2, FERMT1, MRTFB, NT5E, IL1B, SERPIND1, PRSS3, PMM1, CREG1, SYBU, PRSS12, MYL6B, PKP4, FGL2, ARL8B,
RGS4, ARHGAP6, PIP4K2B, PPBP, HEXB, HLA-DRA, CSNK2A2, ARMCX1, VCAN, TPST2, KCNMA1, SPRR1B, ZFP36L1, GPSM2, CBX1, SCUBE2, FHL2, PTPN13, LGALS1, EVI2A, IL1RN, RBP1, STX4, SPCS3, LRRN3,
LY6D, LYZ, SGK1, HBEGF, AKAP12, ABHD6, ST6GALNAC2, STC2, GLRB, DYRK3, ZNF365, PRRX1, NRCAM, SMAD1, ETHE1, SPOCK1, DHRS7, EIF4B, DVL3, EFNA1, RHOB, DES, KLF4, MYBPC1, GPRC5A,
ADRB2, ZFP36L2, FCGR3B, NPIPA1, TRIM8, FHL1, SERPINA6, S100A9, TSC22D1, ILK, KRT23, LIMA1, FSD1, SFN, SQOR, KRT6A, WDTC1, THBS2, DUSP1

Down-regulated or lower (248):
GPM6B, CD19, KLF9, ASPH, TUBB6, TBC1D31, CTH, PDGFA, RGCC, RFX5, MALL, EAF2, ALDH3A1, ALDOB, SGCB, AP2B1, FCMR, CCN1, IFI44L, ADH1B, IFNGR1, POU2AF1, GSTA1, MAP2K6, PLIN1,
SLC39A8, TAB2, TSPAN12, COL15A1, RAB20, CREM, CHI3L2, KLF5, RAP1GAP, COL4A5, SNAI2, NID2, AKR1C3, TRIM16, SLC23A2, CCR7, TPD52L2, DCPH1, EHD4, NTS, ZNF107, MT1M, ADGRG6, ZNF430, MS4A1,
GAL, ISYNA1, NFATC1, ABCC3, PLBD1, SLC7A7, FGB, PERP, COL9A3, CCL2, NAT1, ENPEP, TIMP4, CHD7, CD79A, COCH, FASTKD5, TMEM135, AP5M1, GABRP, MUC2, LPL, ADH1C, CD40, AKR1C2,
PRKD3, CA2, GNA11, CYP1B1, PIR, ITM2C, CD55, ISG20, PLS1, GPC4, CRABP1, KIF20A, REG1B, SORL1, SPINK4, SLC7A11, RASGRP3, ZNF706, GCH1, ELF5, SERPINB9, PPARG, COL9A2, PDHX, PAX5,
NOTCH3, ABCB6, RGS16, HP, AKR1B10, TSPYL5, IPO13, DMXL1, FAS, PMP22, LYN, ZHX2, MIA, SOCS1, MLH3, REG3A, MMP13, FGFR1, SOX10, TNFAIP8, GPRC5B, SPRY2, PRR7, DENND2D, PCK1,
CXCL5, TNFRSF11B, DMTF1, PRTN3, SPRY1, PDE10A, GCG, SNCA, CLDN10, LGR4, FMO2, NR2F6, SLC43A3, PLCB3, MATN2, LHFPL6, REG1A, KDR, PLAC8, IRF8, MMP9, PEG10, SEC24D, ZNF395, RBM47,
AKR1C1, EED, IGFBP2, SEL1L3, EPHX1, GOLT1B, L1TD1, LAGE3, MT1X, REEP5, VPREB3, MTF2, MCF2L, RPA3, EZR, EMC2, PTER, GCLC, PRDX2, ADA2, SLC12A2, RNF128, ACSL3, F3, FUT8,
ELANE, CLCA1, SEC62, HEBP2, CXCR4, MMP11, ZNF652, AEBP1, FAM13A, FABP4, CPM, MARCKSL1, FABP5, MEST, IRF7, SLC38A6, CCL8, ERBB2, GPR18, CALCA, AREG, PLEKHM1, LAP3, ADAM10, ATP2A3,
CHI3L1, TCN1, GAPDH, MGP, ECHDC3, RHOH, REL, SPINK1, BAMBI, USP18, TNS3, PHLDA2, VTCN1, DMAC2L, CGRRF1, BST2, FCGBP, IFITM1, NR2F1, TUBB2B, NQO2, IFI27, TMT1A, SLPI, ISG15,
TUBB2A, PDGFD, LRP10, CDH1, TNFRSF17, BPHL, DNAJB6, TBC1D9B, PCSK5, TPD52, CEBPZ, HMGN3, ADAMDEC1, TDO2, TNFRSF21, LGALS3BP, RAB15, AQP1, TRIB2, UBE3C, PAXIP1, GSTT1, SPOCK2
